Gene list: CPC012 A549 6H-t5212475-10.0
Species: Homo sapiens
Database: Enrichr library LINCS L1000 Chem Pert
Set type: genes differentially expressed after treatment with a drug or compound
Resource: https://clue.io/

Up-regulated or higher (102):
- ABCA4 (ATP binding cassette subfamily A member 4)
- ADH5 (alcohol dehydrogenase 5 (class III), chi polypeptide)
- ADRA1A (adrenoceptor alpha 1A)
- ADSL (adenylosuccinate lyase)
- ARHGAP19 (Rho GTPase activating protein 19)
- ARHGAP33 (Rho GTPase activating protein 33)
- ARL6IP1 (ARL6 interacting reticulophagy regulator 1)
- ATF5 (activating transcription factor 5)
- ATP6V0A1 (ATPase H+ transporting V0 subunit a1)
- B9D2 (B9 domain containing 2)
- BCL6 (BCL6 transcription repressor)
- BIRC2 (baculoviral IAP repeat containing 2)
- BTF3P11 (basic transcription factor 3 pseudogene 11)
- CALY (calcyon neuron specific vesicular protein)
- CAPN10 (calpain 10)
- CAPRIN1 (cell cycle associated protein 1)
- CARMIL1 (capping protein regulator and myosin 1 linker 1)
- CCKBR (cholecystokinin B receptor)
- CCL25 (C-C motif chemokine ligand 25)
- CCNC (cyclin C)
- CD44 (CD44 molecule (IN blood group))
- CHML (CHM like Rab escort protein)
- COCH (cochlin)
- CPD (carboxypeptidase D)
- CYP1A2 (cytochrome P450 family 1 subfamily A member 2)
- CYP2W1 (cytochrome P450 family 2 subfamily W member 1)
- DHTKD1 (dehydrogenase E1 and transketolase domain containing 1)
- DICER1 (dicer 1, ribonuclease III)
- DKFZP434A062 (uncharacterized LOC26102)
- DLD (dihydrolipoamide dehydrogenase)
- EDA (ectodysplasin A)
- EHD2 (EH domain containing 2)
- ETV2 (ETS variant transcription factor 2)
- EXT1 (exostosin glycosyltransferase 1)
- FBXL12 (F-box and leucine rich repeat protein 12)
- FLJ42627 (uncharacterized LOC645644)
- GPC1 (glypican 1)
- GTF2H3 (general transcription factor IIH subunit 3)
- HMBS (hydroxymethylbilane synthase)
- HNF4G (hepatocyte nuclear factor 4 gamma)
- HNRNPA3 (heterogeneous nuclear ribonucleoprotein A3)
- HSPG2 (heparan sulfate proteoglycan 2)
- HSPH1 (heat shock protein family H (Hsp110) member 1)
- IDUA (alpha-L-iduronidase)
- IFI44L (interferon induced protein 44 like)
- IGHM (immunoglobulin heavy constant mu)
- IL16 (interleukin 16)
- IPO7 (importin 7)
- ITGA2B (integrin subunit alpha 2b)
- ITM2B (integral membrane protein 2B)
- JPT2 (Jupiter microtubule associated homolog 2)
- JUN (Jun proto-oncogene, AP-1 transcription factor subunit)
- KCND2 (potassium voltage-gated channel subfamily D member 2)
- KCNK10 (potassium two pore domain channel subfamily K member 10)
- KDM3A (lysine demethylase 3A)
- KIF18B (kinesin family member 18B)
- KIRREL1 (kirre like nephrin family adhesion molecule 1)
- KNL1 (kinetochore scaffold 1)
- LAP3 (leucine aminopeptidase 3)
- LIMCH1 (LIM and calponin homology domains 1)
- LOC145678
- MAP2K2 (mitogen-activated protein kinase kinase 2)
- MAP4K5 (mitogen-activated protein kinase kinase kinase kinase 5)
- MEIS3P1 (Meis homeobox 3 pseudogene 1)
- MELK (maternal embryonic leucine zipper kinase)
- MT1G (metallothionein 1G)
- MTHFR (methylenetetrahydrofolate reductase)
- MTMR7 (myotubularin related protein 7)
- NBR1 (NBR1 autophagy cargo receptor)
- NCR3 (natural cytotoxicity triggering receptor 3)
- NEU2 (neuraminidase 2)
- NOS3 (nitric oxide synthase 3)
- NPRL3 (NPR3 like, GATOR1 complex subunit)
- PAGR1 (PAXIP1 associated glutamate rich protein 1)
- PAX4 (paired box 4)
- PEBP1 (phosphatidylethanolamine binding protein 1)
- PKP3 (plakophilin 3)
- PLCE1 (phospholipase C epsilon 1)
- POU4F2 (POU class 4 homeobox 2)
- POU4F3 (POU class 4 homeobox 3)
- PPFIBP1 (PPFIB scaffold protein 1)
- PRAMEF11 (PRAME family member 11)
- PRNP (prion protein (Kanno blood group))
- PTGES (prostaglandin E synthase)
- PTK2B (protein tyrosine kinase 2 beta)
- PTMA (prothymosin alpha)
- RASGRP2 (RAS guanyl releasing protein 2)
- REG1CP (regenerating family member 1 gamma, pseudogene)
- RNF19B (ring finger protein 19B)
- SOS2 (SOS Ras/Rho guanine nucleotide exchange factor 2)
- SPATA2 (spermatogenesis associated 2)
- TANK (TRAF family member associated NFKB activator)
- TBC1D1 (TBC1 domain family member 1)
- TGFBR2 (transforming growth factor beta receptor 2)
- TIMM44 (translocase of inner mitochondrial membrane 44)
- TLCD3A (TLC domain containing 3A)
- TLR5 (toll like receptor 5)
- TRIM13 (tripartite motif containing 13)
- TRPM3 (transient receptor potential cation channel subfamily M member 3)
- UTP14A (UTP14A small subunit processome component)
- XK (X-linked Kx blood group antigen, Kell and VPS13A binding protein)
- ZC3H7B (zinc finger CCCH-type containing 7B)

Down-regulated or lower (85):
HLA-DMA, TNFRSF4, LPGAT1, BLVRA, TMCO1, CYP3A43, CASP10, NQO2, AURKA, MAPKAPK2, NPEPL1, CREBBP, AMBN, BLOC1S1, FAM13A, SESN1, ACSBG1, FAT1, AOX1, CDK9, RTN2, GNPDA1, B3GALT1, AKR1C1, ARHGAP25,
FAM111A, COX15, HAND2, CRYZ, CCN2, RECK, ABCA5, CD320, PIK3R4, ADCY3, GYG2, GNA15, EPRS1, GATA3, HADHB, GTF2E2, BID, XBP1, GABRA4, ICAM3, KDSR, P4HTM, CALM1, CHD3, GIMAP5,
CACNB1, ATP5MJ, ZMIZ1, ADCY2, DDR2, NUP188, ASMT, ABCA6, ADCK2, CACNA1I, BLNK, ASS1, CREM, DKK3, DOCK5, RETREG2, BRD4, AGPAT4, NUS1P3, SMNDC1, IFNA2, PGM1, C2, TP53BP1, ELF5,
PRKACA, GFPT1, LYRM1, ADH7, STAT5B, DLK2, ATRN, ARF1, DNAH9, HLA-DRA
